Organism: Homo sapiens
Source: Harmonizome dataset Carcinogenome Chemical Perturbation Carcinogenicity Signatures
Set type: small molecule perturbation
Association: gene-small molecule perturbation associations by differential expression of gene following small molecule perturbation
Measurement: gene expression by L1000 assay

Increased expression (10):
- CXCR4 (C-X-C motif chemokine receptor 4)
- AGL (amylo-alpha-1,6-glucosidase and 4-alpha-glucanotransferase)
- DDX42 (DEAD-box helicase 42)
- RPL39L (ribosomal protein L39 like)
- COQ8A (coenzyme Q8A)
- FKBP14 (FKBP prolyl isomerase 14)
- EVL (Enah/Vasp-like)
- INSIG1 (insulin induced gene 1)
- ALDOC (aldolase, fructose-bisphosphate C)
- CENPE (centromere protein E)

Decreased expression (6):
- ADI1 (acireductone dioxygenase 1)
- PRPF4 (pre-mRNA splicing tri-snRNP complex factor PRPF4)
- CDKN1B (cyclin dependent kinase inhibitor 1B)
- TES (testin LIM domain protein)
- PRR15L (proline rich 15 like)
- HERC6 (HECT and RLD domain containing E3 ubiquitin protein ligase family member 6)

Set: CRCGN017_MCF10A.TP53.M_24H:I11
promethazine 33.6 um perturbation at 24 h in MCF10A.TP53.M (Carcinogenome)
